Gene set: Involved Tgf-Β-Driven Transformation Myofibroblasts GSE110021 1
Species: Homo sapiens
Database: Enrichr library RNAseq Automatic GEO Signatures Human
Study: GSE110021
Set type: genes differentially expressed between conditions of a GEO RNA-seq study

Up-regulated or higher (250):
CKB, ABCC3, ANXA11, SCRN1, TXN, TNFRSF11B, G6PD, CALHM2, LY6K, LGALS3BP, XPO6, CYP2S1, CTR9, FHL1, ALAS1, PPARG, EPN2, IGFBP6, FER1L6, COG4, TXNIP, TBC1D8, NACC2, CAPN1, CD248,
STING1, SRC, PEX19, TOM1L2, PLCB1, OSR1, SLC35G2, TSPAN4, HHEX, MINDY4, STK32B, TRIOBP, CACNA1A, APOL2, PARP3, ARHGAP23, ANK1, GUK1, NSMF, EPHX1, LPCAT1, OSGIN1, EREG, GGT1, ZDHHC7,
TMBIM1, GFOD1, ADD1, RALGPS2, CCND3, PSME1, EFNB1, GALNT2, TBX2, ATP13A3, NECAP2, CTSB, ABCG2, CDC42EP2, PLA2G15, CCDC68, GPSM1, S100A10, ADORA2B, SMAD3, PITPNM2, EHD2, HABP4, AQP1, KITLG,
PTGER2, ETFB, CABLES1, BDNF, CAT, LAMA4, HIPK2, MRGPRF, ZNF702P, EPAS1, ZNF3, MSX2, GPC1, ADCY3, EHBP1L1, NOTCH1, ABCC1, PRKG2, INSC, DENND3, TAP2, ADCY6, CDC42EP4, DOK4, PKIG,
ZFP36, SYNE3, ENDOD1, PNPLA2, PPA1, PRRX2, APOBEC3G, SELENOW, ADCY7, SEPTIN9, BEX3, MCCC2, PTGR1, ADGRG1, RELN, GSTK1, LRP3, MBP, IFITM2, NDUFS2, CUEDC1, RAB35, KLHL29, DUSP10, MINK1,
PLAAT3, CRADD, CDIP1, LAYN, TSPAN31, GMFG, NID2, ACSL5, SDHA, RP11-61L23.2, SLC2A8, PISD, TFAP2C, MED29, ALS2CL, GYG2, CAVIN2, SLC12A7, AGPAT3, FAH, VAMP8, MGAT4B, SNX18, PDE5A, GPRC5A,
VAMP5, FAM171A1, MAN1C1, HDAC1, MYD88, AHNAK, PLIN2, COL18A1, OSBPL5, CSF1, FAT1, ARRDC4, NIPAL3, KIT, CDS2, TUBG2, TSC22D4, SDSL, KCNF1, CPT1A, NECTIN2, CDC14B, PLPPR4, PCTP, NQO1,
FGFR4, CD83, NDRG3, MOCS1, TBXAS1, PMM1, NMT2, HTATIP2, PIEZO2, LZTS1, ZFP36L2, DMPK, PLEKHA4, GSTM2, LDLRAP1, CTSL, LIN7A, COLEC10, MPZ, TMTC1, IRF1, RHOB, SERPINB9, INMT, SFMBT2,
GSR, MED20, TRPM4, C1orf115, SOX13, ME3, SCN5A, TRIM14, ALDH1A2, SYPL2, STK40, GATA2, GYG1, AK1, RGCC, APOL1, SHKBP1, BTBD3, TRPC3, SLCO3A1, TMCO4, PREX1, EXOC6B, RP11-43F13.1, S100A6,
TENT5C, DDR1, LIMD1, HSDL2, DTX4, GRIK4, SHISA5, TNFRSF14, WFS1, CIB2, TXNRD1, SIX1, GPD2, NR1H3, MYO18A, PALM2AKAP2, PITX1, CYBA, HELZ2, ARL4D, SYNGR1, ANKRD33B, SDC3, ZNFX1, JAG1

Down-regulated or lower (250):
GRPEL2, KCNK2, P4HA2, SEMA3C, ASNS, FICD, IARS1, SH3BGRL2, TMEM41B, ZBTB21, LTBP2, ZZZ3, FIBCD1, ABCC9, NFATC3, PDGFC, MTHFD1L, NPAS2, TIPARP, CDK2AP2, SEL1L3, ARHGAP32, PRKD3, NRK, DPYSL3,
TENM4, MMP14, LOX, USP34, TMEM200A, SHMT2, AP1AR, EPB41L3, SGK1, MARS1, PGM1, TCF4, THBS2, PHKA2, VCAN, ADGRL4, RHOJ, SRGAP1, TNFAIP6, POGLUT2, DGKI, XBP1, DAAM1, TRAM2, GABBR2,
INHBE, SLC7A5, EPHA4, NCOA7, SPOCK1, BCAT1, ATP6V0A2, MAGEH1, JADE1, TYRP1, DSP, SPIRE1, SNX30, CALCRL, BNC1, SH3PXD2A, ATF4, PMEPA1, LONRF2, SPECC1, HSP90B1, ADAMTS6, FBN1, TM6SF1, STT3B,
SYVN1, MFAP2, RAB3IP, FST, SLC8A1, ADM2, FHOD3, P3H4, HHIP, TIPE3, ABTB3, SERTAD4, ZNF827, GLI1, LIMS1, LOC102724560, NTM, RPLP0P2, SORCS2, EDEM1, PIK3C2A, VLDLR, CBS, DDIT4, DNAJB11,
SHROOM4, PPIB, PCDH10, RCN3, MXD1, MIA2, SLC9A7, RP11-382A20.3, RBP1, GATA6, POU2F2, RNF149, PCK2, PIK3AP1, C1GALT1, TBC1D8B, SLC19A2, TUBE1, PHGDH, LIMS4, FAM161A, UGDH, UGP2, ALDH1L2, TRPS1,
DNM1, GPT2, MIB1, FN1, CDKN2B, STEAP2, PYCR1, KIF26B, CTH, PHTF1, DSE, KLHL42, CEP170P1, WIPF1, SAMD3, B3GALT1, FKBP11, WNT7B, HYOU1, CLCN5, SYNE1, COL5A1, PRR5L, MANF, SERPINE2,
LRRC17, SNCAIP, UNC5B, MYO1D, VDR, MMP2, FZD8, ZNF70, FKBP10, PSAT1, P3H1, MTHFD2, KCNH1, TMEM132B, BHLHE40, AARS1, PIK3CD, DNAJB9, SLC41A2, TCEA1, GDNF, BGN, TRIB3, RPAIN, IFRD1,
SEMA5A, NCAM2, IFNWP19, HSPA5, RFLNB, SGCD, INSIG1, ST3GAL6, SLC35F2, CDH2, COMP, PPFIA1, SYT1, SLC39A14, KCTD15, ZFP69B, STARD10, CH507-42P11.8, CHST2, NRBF2, SMARCC1, HERPUD1, LRRC15, SQLE, MSANTD3-TMEFF1,
DCBLD1, COL1A1, ZNF770, KIF21A, PDE4D, PSPH, CDK14, LRP4, TENM3, THAP5, NRP2, MT1X, CEBPG, IL21R, SLC1A4, STARD4, UBTD2, SEC16B, SLC6A9, RP1-152L7.5, KCNJ8, SLC33A1, SKIL, HSPA13, SDF2L1,
NUCB2, NREP, MSC, NEGR1, HMGCR, STK38L, MRC2, ERN1, ZCCHC7, COL11A1, XPOT, DOCK10, ADGRG6, NXPH4, COL16A1, IGFBP3, OSBPL6, FBLN5, PDIA4, F2RL1, FAP, MT1E, DNAJC10, LMO4, HMCN1
